Organism: Mus musculus
Source: Enrichr library RNAseq Automatic GEO Signatures Mouse
Set type: genes differentially expressed between conditions of a GEO RNA-seq study

Up-regulated or higher (250):
A2m, Abca12, Abcb1a, Dcc, Abcg8, Acp3, Adam33, Adgrv1, Ahr, Akp3, Alox12b, Alpk1, Alpl, Ambn, Anks1b, Apcdd1, Aplnr, Arl4a, Asic3, Atp12a, Atp6v0d2, Atrnl1, AU021092, Axin2, BC035947,
Bcas3, Bmp7, Bmp8b, Bpifb5, Ca2, Cabp7, Calca, Calcb, Camkv, Cd83, Cdsn, Cfap206, Chi3l1, Chrm4, Chst11, Cntn6, Col23a1, Cpa4, Cpeb3, Csmd3, Csrp3, Ctsh, Cxcl14, Ahrr, Cyp4f18,
Dcbld1, Dchs2, Dct, Defa20, Defa33, Dio2, Dmp1, Dsc3, Dspp, Dusp4, Dynap, Elmod1, Enam, Endou, Entpd1, Ermap, Evx1, Fbp2, Fbxw19, Fetub, Flt3, Fmod, Foxf2, Fstl4, Fzd10,
Gabrg3, Galnt5, Gimap5, Glrb, Gm11541, Gm15481, Gm20662, Gpr143, Gpr37, Gpr88, Grem1, Grik4, Grm1, Gsdma, Gucy2g, Hapln1, Hecw2, Hephl1, Hhip, Hoxa13, Hoxd13, Hs3st3b1, Htr7, Htra3, Ibsp,
Igfbp2, Igfbp6, Ihh, Il1f10, Itga4, Itm2a, Itpr2, Kcna4, Kcnb2, Kcnh5, Kcnq4, Kif6, Klhl30, Klk4, Klk9, Krt1, Krt14, Krt6b, Krt78, Krt90, Krtap13-20, Krtap15-1, Krtdap, Lama3, Lce1a1,
Lce1f, Lce1g, Lce3a, Lhfpl3, Lingo2, Lipk, Lrrn1, Lrrn4cl, Lrrtm1, Lyg2, Man2b2, Mark1, Matn2, Mdga2, Mlana, Mlph, Mmp11, Nap1l5, Nav3, Nim1k, Nkx6-1, Nmur2, Notum, Npas3, Npb,
Npffr2, Nt5dc3, Nxf7, Oca2, Oprk1, Palmd, Panx3, Pcdh10, Pcsk1, Pdgfd, Pex5l, Pfkfb3, Pglyrp1, Phex, Phospho1, Pianp, Pkp1, Plscr4, Pltp, Pmel, Pnpla1, Prcp, Prdm1, Ptgds, Ptprr,
Pycr1, Pyy, Rab38, Rapgef4, Rasgrp4, Rbm24, Cck, Rnf222, Rptn, Rspo4, Rxfp1, S100a1, S100a3, S100a4, S100a7a, S100a9, Scgb1a1, Sez6l, Sgms2, Shisa9, Slc13a5, Slc14a1, Slc24a5, Slc2a3, Slc30a2,
Slc35d3, Slc36a2, Slc38a5, Slc45a2, Slc6a12, Slc6a13, Slc6a14, Slc7a8, Slc8a3, Slco5a1, Slitrk3, Slpi, Smim14, Smpd3, Sntg1, Spink13, Sstr2, Stra6, Syngr1, Synpr, Syt13, Syt7, Tbx3, Tbx4, Tcf7,
Tchh, Tek, Tifa, Tle4, Tmem151a, Tmem163, Tmem268, Tmtc4, Tnfrsf11b, Tnfrsf19, Tnni1, Trpm1, Tspan10, Tspan7, Tuba8, Tyr, Unc13c, Vmn2r-ps54, Vwde, Wif1, Wnt10a, Wnt10b, Wnt6, Zic2, Zic3

Down-regulated or lower (250):
Trir, Zfp973, Slc17a1, Sox18, Prmt5, N4bp1, Ocel1, Tgds, Id2, Rpl36, Acan, Id1, Ltap1, Dhrs13, Slit1, Baiap2l1, Sack1d, Lage3, Nr2f6, Alkbh7, Znrd2, Gcsh, Gm28374, Vps37d, Gtpbp3,
Tmem242, Prr7, Bop1, Rec8, Piezo2, Eri1, Proser3, F2rl3, Cd276, Zmynd10, Prss16, Ppp1r11, Tmem18, Gm38317, Bag2, Ints10, Itgb8, Pald1, Orc2, Ackr3, Timm8a1, Ncbp2as2, Nes, Chchd4, Adamts4,
Jsrp1, Arhgef39, Wdr18, Arhgef26, Sntg2, Ndufb8, Bud23, Gm14418, Sin3b, Ssbp4, Cltrn, Mtrfr, H2ac12, Nwd2, Id3, Mms22l, Oip5, Pop1, Cspg4, Nrtn, Fgf8, Shisa3, Hoxa5, Ccdc137, Tmed1,
Ppil1, Nkain1, Tm4sf1, Asb9, Amn, Tubg1, Plk4, Rpl34, Dera, Ddah1, Jund, Phlda3, Schip1, Rxylt1, Smtnl2, Llph, Coq5, Bax, Fkbp4, Exog, Lxn, Cecr2, Septin11, Abhd17a, Gm12161,
Lrr1, Zfp768, Ugt1a2, Hoxc9, Myo1d, Plpp4, Ctu1, Tnn, Nkx3-1, Hint2, Ddx39a, Ctxn3, Zfp868, Scand1, Efna1, Haus7, Rps3a1, Ier5l, Calml4, Ctxn1, Fam78a, 4933402D24Rik, H2aj, Samm50, Dnph1,
Pak4, BC030867, Zfyve19, Hey1, Yars2, F11r, Bend4, Aurka, Fbxl15, Fscn1, Bloc1s2, Tsen15, Nmnat1, Sult1d1, Pank1, Atrip, Cpb2, Hmmr, Cisd1, Cldn11, Mmut, Kyat3, Pdf, Gm15784, Clca2,
Fanci, Ube2s, Ogg1, Mrpl28, H1f10, H2-Aa, Pts, Rcsd1, RP23-325D10.3, GM20390, Itga9, Hs3st6, Siva1, Pnp, Hic1, Gstm6, Zfp319, Gtse1, Ado, Trp53i11, Gm14308, Tsen54, Ghr, Rarres1, Pkig,
Hoxc10, Sesn2, Cdc45, Gm16042, Hsd3b9, Erdr1x, Cdo1, Ndufab1, Acot1, Timm50, Mapk11, Gm21742, Ntn1, Eif2b2, Gm28042, Gja4, Plekhh3, Il13ra1, Cox8a, Gm14411, Msc, Dusp9, Prr5, Pmvk, Kdm2b,
Pax8, Mrps25, 1500011B03Rik, Ctnnbip1, Foxc2, Mpc2, Ubtd1, Tnfsf13b, Gm28308, Psrc1, Atp5mk, Cenpa, Inka1, Mrpl3, Plscr2, Hoxc8, Bckdhb, Cdh24, Coa6, Slx9, Pgam1-ps2, Ppp1r14b, Asf1b, Dock9, Trp53rka,
Psenen-ps, Zfp189, Iqcb1, Ercc2, Hoxc5, Nek2, Hgh1, Mlf1, Gm43802, Cox5a, Mblac1, Slc29a2, Palm, Rnase12, Rnf121, Ndufb2, Gm5884, Trib2, Bbc3, Pycr3, Rwdd3, Dlgap5, Idi1, Pepd, Dll1

Gene list: Beta-Catenin Activated E2-2 Deleted GSE63418 1
Study: GSE63418
